# PDK2 knockdown 96h A375

Organism: Homo sapiens
Source: Enrichr library L1000 Kinase and GPCR Perturbations
Set type: genes differentially expressed after knockdown, knockout, mutation or overexpression of the named gene
Resource: https://clue.io/

Up-regulated or higher (300):
TMEM143, RADX, TEX41, DDX42, HSPA12A, DRD5, BAG5, TRIL, IFIT5, IFRD1, AFDN, SLC16A8, YRDC, TRHR, RRH, ERICH1, PODNL1, GNB3, KCNG2, DDX23, SCN9A, IFI44, RNASEH1, LMO1, KIF17,
UTP11, KIZ, ICOSLG, ARL15, IGSF9B, ARFGAP1, FLJ11710, MAPRE3, PRAMEF12, MMP28, PDYN, SPIN2A, MAP3K9, CYP2C8, COX5B, CSNK1E, CCL1, LY6G6E, CA7, CRLF2, RABEPK, AVPR2, RABGGTB, RANBP17, PRKACA,
CACNA1I, RNF40, CYLC2, TUBA1B, TRMT9B, LOC100272228, POLL, MKRN3, SDS, LTF, MYH15, SH3GL1, BPY2, BMP4, SPTLC3, STAG3L1, SCN11A, TF, INF2, FLJ11292, CDC37, PRPF40A, MRPL46, ASTN2, FOXK2,
ENTPD7, EOGT, SMIM7, GIT1, CASP5, CCKAR, ZNF654, PCIF1, PRDM13, ZNF623, TUBB2B, H2AC14, SOS1, NPVF, GPATCH2L, SLC7A4, INE1, MAST2, ABL1, MSH4, CPN2, RPA4, GEMIN7, KLHL12, HNRNPM,
METTL8, IL9R, RPL3, TRIM62, RO60, RAB40C, DKFZP434C153, ERCC5, GPX5, ADGRB1, SEC63, SLC27A2, EN1, KRTAP5-8, PDE4C, H2AC15, EWSR1, DIDO1, ATP6V0A2, ZFP2, RUSC2, NCLN, PXDC1, EDDM3A, PHLDB1,
SNRK, ZC3H7B, YWHAH-AS1, ZSWIM1, MEF2A, OR7C1, CLASRP, PCGF3, RPL23AP7, PWP2, ORC3, AGO1, SH3PXD2A, CNOT4, KIAA1614, RPS5, TULP3, FZR1, NAG18, HUWE1, MAP4K5, RAD17, PQBP1, CAPN9, OR10H2,
TAOK2, SLC49A3, FRAT1, OR12D2, TMEM212, OR11A1, AVPR1A, EEF2, PDE6B, MIR600HG, SNX13, FSHR, KLK14, FAM204A, RPL35, MT4, PCDHGC3, SIKE1, PDE12, RPL19, MLXIP, OR7E24, NALF2, TBX5, PRLR,
SUGP1, SORBS3, XKR8, RGS11, RXFP3, KCNA5, ZBTB6, TSBP1, KRTAP2-4, CT55, GMPPA, HECW1, HEBP1, ANGEL1, HLA-DOA, NFKBIB, UCP3, METTL22, CD300C, CRYBB1, PSMA6, ING1, IL18BP, RHPN1-AS1, PI15,
PMFBP1, AMELY, NRXN3, CDK8, EGLN2, C1orf35, RIC8B, MYLK3, VPS53, BAP1, DOHH, BIN3-IT1, SPTLC2, KIAA1654, ZNF79, TCF7, TMOD2, SRRD, FOXO4, CLEC16A, TSC22D4, MEX3C, LOC92249, DYRK4, PRAMEF10,
APC2, KCNJ13, LOC100130741, ZNF589, ARHGDIG, TRPM6, EPOR, KLHL29, RGS19, DCAF4, BAZ2A, FOXD3, EGFR, GPATCH4, CRYBB2, GNAL, LZTS1, RNASE1, GADD45GIP1, KIF3C, SPTBN5, ROBO1, NOVA2, PDHA1, MYH11,
SKIC3, SNAPC4, SNN, LNPEP, EEA1, NOP16, CREB3L1, P2RX3, FAXDC2, CDH22, PKD2L2, LRIG2, MC5R, EXTL1, DAPP1, GCC1, THPO, LRRN2, AGRP, SYT12, LRPPRC, COPS8, PRPH, RRP12, MARK4,
ATF7, H2BC12L, WSCD2, ZNF280A, HAO1, IL21R, PRKN, F13B, SLC1A6, CADM3, LOC647070, SCAND2P, URB1, CRHR2, RGS12, PGM5, DOP1A, XIAP, RAI14, SHOX2, SYNGR3, ZNF764, MOCS1, FUT5, AHNAK2

Down-regulated or lower (300):
MANBA, PEX3, KSR1, KLC1, PDGFRB, MPL, EPB41L2, KRT37, RPP14, IFNA21, GGCX, PBX1, SRSF7, TSR1, MTMR4, MSL2, SHOC2, DMTN, ZNF410, TOP1, DPY19L4, TAF1A, CLNS1A, HNRNPR, GRIN2C,
OIP5, CMTM6, MPV17, TRPM3, SLC2A1, FKBP2, CDH20, FANCC, CDK20, SNTB2, CFL1, PCLAF, PPP4R4, MATK, QSOX1, DLGAP2, IDE, ANAPC13, SF3A3, CEP76, CXCL8, SRSF3, CASP8AP2, USP49, VCP,
TTC28, ATP6V1H, COA1, TSNAX, ACSL5, CNGB3, CCDC9, BDNF, PKLR, GFM1, COG4, IL36R, C2CD5, LILRA5, RSAD1, MAGEC3, DKKL1, RAF1, APEX1, CENPB, ATP1B3, MMP25, TMEM80, KCNK7, CHRM2,
NRP1, CAVIN2, BCAP29, PRKCA, PAK4, NAGA, RPS6KA4, NET1, PDCD6IP, PAPOLG, AREL1, UTS2, TNFSF12, ARID4A, P4HA2, PIGC, NME8, RNH1, H4C2, ITGAM, USP20, AKAP5, RUFY3, TPI1, SMAD9,
GINS4, GRIK5, H2AX, STOML1, ATAD2B, SRSF2, LOC100131532, COL4A1, HOXA10, OR1A1, KHDRBS1, ITSN2, COL19A1, PIK3CB, UBE2NL, PSMD14, TMEM50A, TAGLN, APPBP2, RPA2, MOSPD3, LGALS13, DYNC1LI1, TRIM17, TSC22D2,
GHRH, ANXA7, TNF, CACNA1B, CHRNA10, ATP2B3, DHX15, VWA8, TGFBR1, R3HDM1, C8B, PPP1R2, GML, LSM12, MRPL49, TWF2, CSRP1, ADRA1A, RPS15A, MKRN2, GPR137, KAT8, HSD17B11, ZBTB14, GJB3,
TMOD3, PKN2, PTGIS, ABHD14A, HTR6, C1QBP, GNB5, HNF1B, SEMA3A, OTULINL, DNM1, CAPRIN1, BCAS3, SOX14, DPAGT1, FBXO11, TESC, SCN2B, ACSBG2, PFKFB1, ZNF212, SRRM1, PITPNA, RERE, YBX2,
ICMT, OR5I1, UBAP1, HERC3, ORMDL2, TRIM66, UQCRQ, UBE2N, TRPC2, TMEM97, SOD2, DZANK1, WDR76, CDC42EP4, HLCS, VANGL1, DLG4, RCC1L, DRG1, SBNO2, GNPDA1, LGALS1, ZBTB40, EMC1, RPL36AL,
TYW1, HOXD10, DOK5, POLR2L, PIGN, NBR1, GNAS, RBP3, SPX, IRAG2, REEP5, PRSS22, TGM2, DIAPH2-AS1, SRR, TNFSF8, TAAR3P, BRIP1, DIAPH1, COX16, WASHC3, SULT4A1, STARD8, TNPO2, LYRM9,
RABL3, ATP8B3, ECHDC1, FAM110D, RBBP9, SLC5A2, CPS1-IT1, ARFGAP2, TMCO1, KCNJ16, HAND2, NIPA2, ZP2, XPA, AUNIP, CDC27, COASY, USP47, WDCP, SRSF1, LOC100294145, ACTR2, WDR37, KRTAP5-9, KNTC1,
KIFC3, SPR, ZNHIT2, GTF2H1, ALG3, KBTBD4, ACADS, N4BP2L1, REM1, CYP2C9, SEMA4A, WDR83OS, OXT, KAZALD1, POLQ, H4C6, PEX19, TAF5, GRAP2, TRPC7, TUBD1, ERC2-IT1, TGS1, SIGLEC8, NGF,
MFAP3, PXN, IGHD, HIF1A, ZWINT, PLEKHM2, TMUB2, TBR1, CDK2, TMEM109, STK17A, H2BC13, C19orf53, ZC2HC1C, NAA16, PIN1, LIF, AGMAT, IL19, SP3, R3HDM4, TP63, SLC33A1, TMEM127, ATP6V0D1
